Cyclosporin A-350 mg/kg in Corn Oil-Rat-Bone marrow-5d
Rattus norvegicus, Enrichr library DrugMatrix

Set type: genes differentially expressed in rat or human cells and tissues after a compound
Resource: https://ntp.niehs.nih.gov/drugmatrix/

Up-regulated or higher (315):
Mkrn1, Il16, Bloc1s2, Limd2, Card19, Rnaset2, Lamp2, Fcgr3a, Acta2, Lrba, Prelid1, Tmem14c, Hspa8, Unc93b1, Fcna, Glmp, Pgls, Pnrc2, LOC685020, Npy, Rfx7, Ppp1cc, Serp1, Pglyrp1, Glod5,
Arhgdib, Mbd3, Hmox1, Ctss, Cnpy3, Nedd8, Polr1h, Gsta2, Bri3, Pole4, Slc7a7, Fth1, Usp2, Itgb2, Capg, Psme1, Znrf1, Eef1b2, Dpp7, Scamp2, LOC100910973, Septin1, Slk, Sparc, Vps29,
RT1-Da, Nptxr, Rnf114, Smim14, Hspa5, Pgam1, Rbm3, Ly86, Cox7a2l, Prps1, Cxcl12, Txnip, Coro1b, Orm1, Git2, Pycard, Ppp1r18, Cd302, Vps51, Slc48a1, Pdia4, Pgap6, Ppp1ca, Ldha, Arpc1b,
Ldhal1, Cstb, Lilrb3, Cd53, C17h6orf62-ps1, Lgals3, Ptpro, Gtf3c1, Mrpl17, Lrpap1, Skap2, Ptafr, S100a4, Reps1, Atp1b3, Spcs3, Srm, Csde1, Aif1, Mmp9, Rnf130, Npc2, Degs1, Pttg1ip, Ctsz,
Samm50, Tmed2, Ptpn7, Parl, Pnpla2, Canx, Hp, Rab27a, RGD1563521, Anpep, Lilrb4, Rgs19, Pgk1, Adgre5, Cdc25b, Rgs2, S100a9, Sert1, Eif3g, Msrb1, Brd2, Sft2d1, Lrp1, Cdc42, Atp6v1c1,
Ctsf, Cd48, Selenow, Pcsk7, Psmb10, Grn, Lcp1, Gyg1, RT1-DMb, Babam2, Hck, Ube2z, Mrpl10, Taldo1, Cnn2, Tfdp1, Cope, Clec4a3, Fabp4, Cotl1, Prph, Erp29, Srsf5, Dnajc3, Fkbp11,
Tor1aip1, Srsf11, Ppm1b, Deaf1, Ostf1, C5ar1, Vsir, Stat1, Cox14, Dnase1l3, Vcam1, Tubb5, Hikeshi, Ppp4r3a, Rhoa, Unc119, Psmb7, Fmnl1, Prdx1, Atp5mc2, Uso1, Rpl12, Ssr2, Lbr, Papss1,
Ahcy, Pnp, Txn1, Map2k1, Gdi2, Fbxl5, Srgn, Smco4, Bcr, Arap1, Khk, C1qc, Acyp1, Sdhb, Ndufb8, Tmed10, Sdf2l1, Tram1, Naaa, Nudt21, Ddx27, RT1-DMa, Pgghg, Map2k5, Cpne3,
Irf1, Rpsa, Psmg1, Rab11b, Vdac2, Nlgn2, Tbc1d2b, Cd1d1, Myadm, Mgat3, Itm2c, Notch2, Hopx, Kcna2, Dusp2, Lamp1, Akr1a1, Rab5if, Lsp1, Ccr2, Lyz2, Isca2, Slpi, C1qa, Gda,
Sod2, Xdh, Plac8, Fcnb, Rpl10, Rheb, Coa5, Atp5f1d, Irf5, Rpl39, Pfdn5, Ctsc, P4hb, Myof, Alox5ap, Dhrs1, Itgb7, Cbfb, Plbd1, Rnh1, Ptpn18, Rnpep, Mrps16, Usf2, Glul,
Cd63, Clic2, Psma1, RGD1561181, Lamtor1, Chst12, Bsg, LOC498277, Alox5, Iah1, Mob1a, Apoe, Irf7, Rhog, Usp3, Vim, Npm1, Myo1g, Pilrb2l2, LOC120101643, Ppp3ca, Rgr, Emc6, Adam15, C1qb,
Kansl2, Mrps5, Hacd2, Tyrobp, Dennd4b, Ctla2a, Ripk3, Idh3g, Slc7a9, Selenop, Vps36, Rhoc, Ramp1, Dapk1, Kansl1l, Tmem97, Cln6, Rpl6, Atp5pb, Tmem176a, Atp1a3, Psma6, Ppp2r1b, Fermt3, Inpp5d,
Slc6a18, Shisa5, Rac1, Tgfbr1, Hnrnpf, Nkg7, Selenof, Septin9, Fcgr1a, Rpl10a, Rrp7a, Macroh2a1, Hnrnpa1, G6pd, G0s2

Down-regulated or lower (285):
Ifrd2, Uqcrh, Snrnp27, Sart3, Serf2, Tsc22d4, Ints13, Urah, Ip6k1, Cmpk2, Swi5, Jchain, Ndufv2, Rps19, Mta2, Pik3cd, H2ax, Tollip, Eri1, Hmgn1, Rrm1, Memo1, Fgl2, Ptcd3, Ap2m1,
Syvn1, Fn3k, Mgst1, Rfc1, Ccni, Atg12, Arhgef18, Smox, Tubb4b, Tmed9, Mif, Nsun2, Rbm10, Mki67, Tpt1, Ankrd13c, Ncapd2, Cfl1, Ubqln4, Auh, Xpo1, Mag, Mthfd2, Arhgap11a, Cdc50a,
Arf5, Rbbp7, Pts, Slc38a2, Son, Tmem131l, Pdlim1, Urod, Hk1, Arl5c, Rbm39, Kel, Hnrnpm, Gripap1, Atp5mc1, Hmgb1, Zfand6, Fbxw5, Rsrc2, Mybl2, Abcb10, Casp2, Fam117a, Copb2, RGD1564906,
Nxt1, Anp32e, Prc1, Tagln2, Mier1, Fam174a, H2az2, Dhrs11, Cdk1, Akap17a, Blk, Pabir1, Mat2b, Psmc2, Sltm, Cxxc5, Smarcc1, Abcb6, Fcmr, Hbs1l, Sub1, Dot1l, Rps20, Cib1, Dennd5a,
Hp1bp3, Kcnn4, Nfe2, Ccna2, Fech, Tlnrd1, Tcp1, Btg2, Rnf139, Usp7, B3GNT1, Racgap1, Cep85, Pacc1, Fen1, Trappc13, Tuba1b, Guk1, Plcl2, Stmn1, Pck2, Usp14, Rps6, Mknk1, Rpl32,
Ube2j2, Cdc45, Lmo4, Irak1, Chek1, Gmfg, Snrpb, Tacr1, Rps17, Dlgap5, Ptpn6, Gypc, Arhgap45, Snrpel1, Nedd4l, Rpia, Eif3h, Cltc, Fbxo7, Pld2, Als2cl, Arl4a, Hipk1, Creg1, Dut,
Xpo7, Bnip3l, Mrpl53, Alox15, C1qbp, Minpp1, Itpa, Espl1, Ucp2, Isca1, Cdr2, Zfx, Cdkn2c, Usp32, Ca2, Sertad2, Bcas2, Dazap1, Cd74, Sdcbp, Furin, Serbp1, Lsm5, Stx5, Ndufa5,
Lsm14a, Med25, Incenp, Igfbp5, Cdv3l1, Mrfap1, Prdx2, Stk38, Rbm17, Resf1, Zfp36l1, Mob2, Phf2, Abtb1, LOC120102456, Hdac1, Fam120a, Prg2, Ypel4, Rps3a, Gata1, Cnp, Nup210, Hmga2, Nmnat3,
Fancd2, Slu7, Gclm, Ddx54, Cops4, Glcci1, Luc7l2, Ndel1, Haus4, Tln1, Wdr1, Prpf39, Top1, Dnmt1, Carhsp1, Atosb, Dnajc9, Cyb5a, Hmbs, Cdca8, Ppp2r5c, Rsad2, Emb, Cdip1, Psma2,
Alad, Stradb, Ybx3, Rbm8a, Tfrc, Clk3, Trak2, Uba2, Kifc1, Ttyh3, Kif15, Dync1i2, Tmcc2, Pcbp1, Bpgm, Msl2, Cpeb4, Kat2b, Hmgb2, Lig1, Slc30a9, Mmp14, Cnot10, Calm3, Cic,
Rpl23, Lig4, Psme4, Dynll1, Ran, Usp33, Hnrnpk, Rps11, Ckap5, Wbp2, Baz1b, Mpp1, Vdac3, Lyl1, LOC366772, Rb1, Gpcpd1, Arl8b, Tcp11l2, Ndufa3, Arid1b, Atg101, Pip4k2a, Ube2b, Atp5mf,
Hypk, Lcn2, Rps8, Nek9, Asb6, Pip5k1b, Mpst, Fmnl3, Psmc4, Tcf19
